GPR133 knockdown 96h HEPG2
Homo sapiens, Enrichr library L1000 Kinase and GPCR Perturbations

Set type: genes differentially expressed after knockdown, knockout, mutation or overexpression of the named gene
Resource: https://clue.io/

Up-regulated or higher (300):
SETD2, PFKFB1, RNF122, IMPG2, PDHB, PHF20, SFRP5, KIZ, IL16, BAZ1B, EMX1, RNF170, ZFP30, ACADSB, MMUT, DLGAP1, ATP6V1D, DYRK1B, TRAPPC9, TMEM254, KCNJ4, HOXD1, MGAT3, WNT11, NOP16,
NEDD8, LTA, APEH, KLHL3, FLAD1, GAPDH, ELP1, GNAI1, GPR162, FAM86C1P, LAMP2, DHX32, TASL, SNHG20, MRPS12, ETV6, ANGEL2, TUSC2, MPL, TOR3A, ELAVL3, NTRK2, HABP4, EVI5, UGGT2,
VGF, WDR25, SMG8, PCNP, INVS, FBXL4, CIB2, GAD2, TNR, ARMC1, DCAF13, ALAD, SRI, ADIPOR1, LOC79999, TNFSF11, SLC12A5, IBTK, FAM50A, PCBD1, CACNG5, IRF4, POLR2J4, HLA-C, PARP3,
AGAP2, PPIE, PJA1, DLX6, TMEM8B, ANKRD55, EIF4A2, ENPP4, TK2, GJA9, CDKL1, SIKE1, FBXO40, WHRN, FXYD7, EXOSC2, LOC100131532, SLC25A12, MYOM2, ARMCX4, CCIN, DLX5, NAA10, GGTLC2, PPP2R1B,
GRIA1, COA7, NFKBIL1, LEPR, NGLY1, PIP5K1A, HLA-A, MRPL39, SLC30A1, RANBP2, CERS6, KAT8, ZFP2, UTP25, MRPL58, UBA3, EXTL1, PISD, LOC339290, ETFA, OR3A3, FSCN2, SENP3, HOXC11, ZNF613,
WDR19, IRF2, IFNA2, FOXRED2, FABP1, APOE, CDK17, DTX2P1-UPK3BP1-PMS2P11, ZBTB7A, NECAB3, LOC400084, PFKFB2, INTS3, CDK6, LCMT2, TNFSF15, RORB, TAF4B, LOC100287590, MAST3, H2AC4, ANKRD17, SNTA1, CDC40, HRC,
MYO16, BEX3, TUBGCP4, LOC100134713, PYHIN1, PIM2, POP7, LRRFIP1, ZFAND3, MIEF1, PIP5K1C, HES2, NIF3L1, SIN3B, ELOVL5, HIPK2, ITGBL1, THAP1, MATK, KNOP1, NACC2, OGFOD1, ECE1, MEOX2, NSA2,
SUPT7L, ZNF140, GFRA3, IDI1, RPL6, ZNF460, KLHL26, NCDN, CD300A, ARF3, PLCB1, RYK, CACNB4, CLCN2, CUL4A, SNCA, TIMM17A, IL3RA, CD180, ZNF783, PTTG2, AARS1, LOC100131510, AP2B1, TMPRSS5,
CCN3, CLOCK, MAK, MIS12, ERF, LARP1, APTX, TOE1, ELP6, KATNB1, GALNT8, ATXN10, EIF3J, RAB27A, ZKSCAN5, VDAC1, CCDC69, TXNDC15, EFNB1, ZNF200, HS2ST1, SIRT5, ULK2, LAGE3, SEC61B,
RAB11FIP2, LRP5, ACSL6, VPS39, S1PR1, CASKIN2, ACR, LMAN1L, TOX, THEM6, SCN1A, CEACAM4, PTGS2, AAR2, DHODH, HSPA12A, AIM2, SLC29A3, ACKR5, P4HTM, CPSF4, STN1, NGF, UBE2O, TULP1,
UGDH, ZNF500, FAM90A1, DFFB, N4BP1, RABEP1, UGT2B4, TCOF1, NDUFAF5, TRMT1L, MTR, TTBK2, SLC7A4, RPP14, MICAL2, SPECC1L, SUCLG2, ACTA2, TOGARAM1, ZNF606, ST8SIA5, ADSL, LIG1, KLHL4, ZNF814,
RBBP9, NSDHL, CORT, PSMD5, CCDC59, COPS8, CPT2, SASH3, HLA-DRB4, ZNF35, ATXN2, CEMP1, GOLGA8B, QTMAN, AGBL5, RTF1, MRPS7, HIGD1B, ABL2, PATZ1, PYROXD1, ATP2B4, MYL7, NCOR1, DCAF6

Down-regulated or lower (300):
AADAC, ABCB6, ACSM1, ACTMAP, ADAM2, ADCY8, AKIRIN2-AS1, ANKHD1, ANKS1B, ANXA10, ARFGAP1, ARHGAP1, ARR3, ARSB, ARVCF, ATAD5, ATAT1, ATG4B, B3GALT5, BAG6, BBS9, BLK, BTD, CAPN10, CASR,
CCDC70, CCDC81, CCDC82, CCKBR, CCT6B, CCZ1B, CD1A, CDC25A, CDK5RAP2, CEACAM3, CENPA, CENPO, CERNA1, CFAP410, CLDN9, CLK3, CMTR1, COLGALT1, COMMD9, CORO7, CPN2, CPSF1, CREBZF, CRYGC, CSTF1,
CTSD, CYB561D2, DDR1-DT, DELEC1, DGKE, DNAJB12, DNAJC22, DNM1, DR1, DRC4, DRD3, DTNA, DUX1, DYM, DYRK1A, EGLN2, EIF2B4, ELAVL2, ELOVL1, ENOSF1, EPCAM, ESR1, EXOC2, FAAP100, FAF1,
FAM186A, FASTK, FBXL8, FBXW4P1, FCN1, FCN2, FGL1, FOXD3, FOXN1, FPR2, FRK, FRS2, FURIN, FUT4, FXYD5, GABRR2, GALT, GFRA1, GJB3, GJC2, GLP2R, GLRA1, GPATCH3, GPN1, GPR37,
GPT, GTF3C2, H2BC3, H4C2, H4C5, HCRTR1, HERC4, HIC1, HIF3A, HIP1R, HNF1B, HNRNPA1, HNRNPA3P1, HNRNPM, HPSE2, IFNA17, IFNA8, IGHV5-78, IKBKG, IL10RB, IL17RC, IL1RN, IMPA2, IRF3, IST1,
JAK3, KCNMB3, KCTD9, KDM7A, KIF21B, KLF12, KLK7, KPNA3, KRT19P2, KSR1, L1TD1, LDHAL6B, LFNG, LGALS9, LILRA2, LINC01565, LMAN2, LY6G6E, LYRM2, MADCAM1, MAP3K10, MAP3K13, MBL1P, MED28, MIA2,
MIR600HG, MRPL44, MTCH1, MTMR12, MTMR8, MYBPC3, NCAPG2, NEUROD2, NOC4L, NR2F1, NSUN5, NSUN5P2, NT5DC2, NUDT7, OCRL, OGT, OR1F2P, OR2B6, OR2F2, OR7E19P, OR7E87P, P3H1, PANK4, PANX1, PDE12,
PDE6B, PDE6G, PDS5B, PEX16, PGR, PHLDA2, PIDD1, PITX1, PKNOX1, PKP3, PLAC4, PLD2, PMF1, POLE, POLR2J, POLR3B, POU3F1, POU6F1, PPARA, PPIB, PPP1R13L, PPP2CB, PPP2R1A, PPP6R1, PRMT7,
PSD4, PSMD2, PSME1, PTK6, PTPN21, PXMP2, QSER1, RAB6A, RAD51C, RAG2, RAN, RBM19, RBM5, RCBTB1, RECQL5, REX1BD, RFPL3S, RHBDD3, RIPOR1, RNF24, RNF32, RNF41, RPL37, RPL3L, RPN1,
RPS3, RSRP1, RUNX2, RXFP3, S100A10, SCNN1G, SCTR, SEMA4G, SEMA7A, SERPING1, SFTPA2, SFTPB, SH2D2A, SIRT7, SKAP2, SLC13A4, SLC19A1, SLC1A6, SLC25A31, SLC25A42, SLC30A5, SLC4A10, SLC5A5, SLC66A1, SLC6A14,
SNRNP200, SNTB2, SNX29P2, SP2, SPICE1, SRF, STEEP1, STK25, STS, SUN1, SUPT20H, TCL6, TEF, TEX12, TIAM1, TINF2, TJP1, TLR6, TMED5, TMEM248, TNFRSF21, TNFSF18, TOMM40, TPSD1, TRGV5,
TRPC5, TTI2, TUBB2A, TXLNG, TXNL4B, UCKL1, UFD1, URM1, UTP18, VENTXP1, VIL1, VPS28, VSIG10, WDR76, WNT16, WT1-AS, YBX2, ZBP1, ZBTB7C, ZCCHC8, ZMIZ1, ZNF335, ZNF550, ZNF706, ZNF8
